Gene set: Oleic acid_H4
Species: Homo sapiens
Database: Harmonizome dataset Tahoe Therapeutics Tahoe 100M Perturbation Atlas
Description: Oleic acid perturbation in H4 cell line (Tahoe Therapeutics)
Set type: drug perturbation
Association: gene-drug perturbation associations by differential expression of gene following drug perturbation
Measurement: gene expression by RNA-seq

Increased expression (100):
GAPDH, IGFBP3, COL6A3, STC1, CXCL8, AKAP12, KYNU, HSP90AB1, ITGA2, CD44, FNDC3B, EXT1, AHNAK, P4HA1, TPM4, EEF2, PLOD2, ASPH, MKI67, LOC112694756, VIM, B2M, CALD1, PLEC, IGF2BP3,
PDIA3, NR3C1, TOP2A, SMAD3, HSP90B1, CALU, MYH9, CENPF, HIPK2, CANX, PDIA4, APP, TIMP3, ERRFI1, NALF1, LMAN1, MYO10, SERPINE1, PKM, ENO1, MAP1B, LOX, TGFBI, DGKD, MYLK,
OSMR, EGR1, NDRG1, NLGN1, ATXN1, TXNRD1, SFTPA2, P4HB, PHLDA1, ANTXR2, FTL, FLNA, TPI1, TEAD1, FTH1, NFE2L2, YWHAZ, NFKB1, KPNA4, ERO1A, WWTR1, KTN1, IL6ST, LAMB1, MAP4K4,
PGK1, ELL2, GOLGB1, SLC7A11, VEGFA, SIPA1L1, SLC14A1, INHBA, TNIP1, ANXA2, PTK2, TXNIP, SH3KBP1, MAST4, FAM13A, C1S, LIMS1, HLA-C, ITGB1, NAMPT, IQGAP1, JARID2, NPM1, PTGS2, NAV1

Decreased expression (100):
TMSB10, GRB10, SDK1, ZNF804A, KCNQ5, RPL37A, HSPA5, ZC3HAV1, HNRNPH1, RPL31, KCNMA1, WSB1, RPLP2, PDE4D, TPT1, RPL28, NAALADL2, RPS27A, ANKUB1, RBMS3, RPL38, RPS12, RPL7A, RPS3, RPL36A,
PSD3, KDM4B, RPS23, TENT5A, TCF25, RPL36, SPMIP6, NABP1, RPS29, CHD6, EIF5B, IGF2, ARHGEF10, RPL9, TRIM72, FUS, KCTD16, SOX5, CAP1, GPC6, RPS21, PHEX, EIF2AK3, SLC38A2, ZMYND8,
UQCRB, DENND1A, APOL2, MAML3, ACTN4, DMTF1, SLC33A1, FBXO11, RPS16, FGFR1, IMMP2L, USP9Y, POLA1, CHD9, LRRC23, VDAC1, PIK3C3, ENO2, PRELID2, CSTF3, JAZF1, RSAD2, IQCJ-SCHIP1, NREP, BCAT1,
ADGRB3, RPS24, SEM1, PTCHD4, ZNF207, CDKL1, PARP8, CDH12, RPLP1, ENKUR, NCK1, OFD1, WDR49, ATP2A2, SRSF11, MDM2, LYPD6B, ISG15, NUFIP2, INTS6, PTPRD, ADAM17, KANSL1L, CD81, ADAM32
